cefepime-6237
Homo sapiens, Harmonizome dataset CMAP Signatures of Differentially Expressed Genes for Small Molecules

Set type: small molecule perturbation
Association: gene-small molecule associations by differential expression of gene following small molecule perturbation
Measurement: gene expression by microarray

Increased expression (100):
ACTL8 ADAM17 ADAMTS9 AKR1C1 ALDH3B2 ALG12 ANGPT4 AP2A2 APBB2 ATOSB BCL2A1 BMP4 C1QB CALML3 CASP8 CD6 CD8B CDADC1 CDH10 CHN2 CIRSR CLCA1 CLCF1 CLCN3 CRYBG2
CTSZ DNAH17 DSPP ELOA2 ERAP1 ETNK2 FAM120C FGFR2 FLCN FLOT1 FRMD1 FSCN1 GABRA2 GGT1 GPC3 GRM8 GSPT1 H2AC14 HCFC1 HIPK2 ICAM1 IFT54 IL23A KHDRBS2 KRIT1
LAPTM5 LILRB3 LRRN3 LY6G6C MAP4K5 MAPKBP1 MARK2 MRPS18C MTA2 MTHFR MYOD1 PBX2 PDGFD PDK1 PDK4 PHLDB1 PRKAA1 PRSS53 PSG9 PTK6 RAB3D RCN3 ROCK2 RPGR RPLP2
RUNX1 SAMD9 SCN1B SEMA3B SEMA3F SFTPC SGCD SIX1 SNW1 SPINK4 SPINK5 SPRY2 SSX1 SUGP1 TBX10 TCF7L2 TCHH UBE2D1 UTRN VASH2 VAX2 WSCD1 WWTR1 ZNF117 ZNF821

Decreased expression (97):
- ABHD14A (abhydrolase domain containing 14A)
- AGBL5 (AGBL carboxypeptidase 5)
- AIRIM (AFG2 interacting ribosome maturation factor)
- AKR1C3 (aldo-keto reductase family 1 member C3)
- ANKRA2 (ankyrin repeat family A member 2)
- ARHGEF16 (Rho guanine nucleotide exchange factor 16)
- ARHGEF18 (Rho/Rac guanine nucleotide exchange factor 18)
- ATAD2B (ATPase family AAA domain containing 2B)
- ATF3 (activating transcription factor 3)
- BAP1 (BRCA1 associated deubiquitinase 1)
- BBC3 (BCL2 binding component 3)
- C9orf40 (chromosome 9 open reading frame 40)
- CDIPT (CDP-diacylglycerol--inositol 3-phosphatidyltransferase)
- CLDND1 (claudin domain containing 1)
- CLK2 (CDC like kinase 2)
- CNNM4 (cyclin and CBS domain divalent metal cation transport mediator 4)
- COCH (cochlin)
- COG4 (component of oligomeric golgi complex 4)
- DHDDS (dehydrodolichyl diphosphate synthase subunit)
- DHRS11 (dehydrogenase/reductase 11)
- DSE (dermatan sulfate epimerase)
- DUSP8 (dual specificity phosphatase 8)
- EVPL (envoplakin)
- EXOC5 (exocyst complex component 5)
- FA2H (fatty acid 2-hydroxylase)
- FANCC (FA complementation group C)
- FBXW12 (F-box and WD repeat domain containing 12)
- FOXK2 (forkhead box K2)
- GIT1 (GIT ArfGAP 1)
- GJA1 (gap junction protein alpha 1)
- GMEB1 (glucocorticoid modulatory element binding protein 1)
- HSPBAP1 (HSPB1 associated protein 1)
- INO80D (INO80 complex subunit D)
- INSIG2 (insulin induced gene 2)
- ITPRID2 (ITPR interacting domain containing 2)
- KCNMB4 (potassium calcium-activated channel subfamily M regulatory beta subunit 4)
- KIAA0753 (KIAA0753)
- KIAA0894
- KRABD4 (KRAB domain containing 4)
- LOC202181
- LOC642236
- LYPD1 (LY6/PLAUR domain containing 1)
- MAGEH1 (MAGE family member H1)
- MAP4K3 (mitogen-activated protein kinase kinase kinase kinase 3)
- MGAT4B (alpha-1,3-mannosyl-glycoprotein 4-beta-N-acetylglucosaminyltransferase B)
- MKNK2 (MAPK interacting serine/threonine kinase 2)
- MMP9 (matrix metallopeptidase 9)
- MPI (mannose phosphate isomerase)
- MYO9A (myosin IXA)
- NOL6 (nucleolar protein 6)
- OCEL1 (occludin/ELL domain containing 1)
- OSGEPL1 (O-sialoglycoprotein endopeptidase like 1)
- PCYT2 (phosphate cytidylyltransferase 2, ethanolamine)
- PIBF1 (progesterone immunomodulatory binding factor 1)
- PLD3 (phospholipase D family member 3)
- POP1 (POP1 ribonuclease P/MRP subunit)
- POR (cytochrome p450 oxidoreductase)
- RAD54L2 (RAD54 like 2)
- RASSF1 (Ras association domain family member 1)
- REPS2 (RALBP1 associated Eps domain containing 2)
- RHOBTB1 (Rho related BTB domain containing 1)
- RNF31 (ring finger protein 31)
- RNH1 (ribonuclease/angiogenin inhibitor 1)
- RWDD2A (RWD domain containing 2A)
- SETD6 (SET domain containing 6, protein lysine methyltransferase)
- SGK1 (serum/glucocorticoid regulated kinase 1)
- SKA1 (spindle and kinetochore associated complex subunit 1)
- SLC2A10 (solute carrier family 2 member 10)
- SNAI2 (snail family transcriptional repressor 2)
- SQOR (sulfide quinone oxidoreductase)
- SREBF1 (sterol regulatory element binding transcription factor 1)
- ST6GALNAC4 (ST6 N-acetylgalactosaminide alpha-2,6-sialyltransferase 4)
- STEEP1 (STING1 ER exit protein 1)
- SUN2 (Sad1 and UNC84 domain containing 2)
- SYF2 (SYF2 pre-mRNA splicing factor)
- TDRD1 (tudor domain containing 1)
- TGDS (TDP-glucose 4,6-dehydratase)
- TMEM127 (transmembrane protein 127)
- TMEM260 (transmembrane protein 260)
- TOE1 (target of EGR1, exonuclease)
- TRAPPC2 (trafficking protein particle complex subunit 2)
- TRIM66 (tripartite motif containing 66)
- UBXN6 (UBX domain protein 6)
- USP36 (ubiquitin specific peptidase 36)
- VCPKMT (valosin containing protein lysine methyltransferase)
- VPS37B (VPS37B subunit of ESCRT-I)
- WASF2 (WASP family member 2)
- WDR13 (WD repeat domain 13)
- ZMAT5 (zinc finger matrin-type 5)
- ZMYM3 (zinc finger MYM-type containing 3)
- ZNF302 (zinc finger protein 302)
- ZNF354A (zinc finger protein 354A)
- ZNF408 (zinc finger protein 408)
- ZNF668 (zinc finger protein 668)
- ZNF675 (zinc finger protein 675)
- ZNF768 (zinc finger protein 768)
- ZNF8 (zinc finger protein 8)
